Organism: Homo sapiens
Source: Enrichr library Disease Perturbations from GEO
Set type: genes differentially expressed in disease samples or models against controls
Resource: http://www.ncbi.nlm.nih.gov/geo/

Up-regulated or higher (306):
STAC3, GTF3C6, GOLGA4, RPL5, LOC100506295, RASA4, ZBTB18, ASB5, NTPCR, LUM, MRPL33, NIPSNAP3B, MMADHC, CCDC69, MLF1, PDZRN3, SARAF, MSS51, RPLP0P6, RRM2B, HBG2, MPC2, COX6C, PGAM2, RPLP1,
HSPA8, PPP1R1A, FNDC5, PIK3C2B, KLHL41, ANXA2, MYL6B, SLC16A3, AMFR, SPARC, SPAG7, NDUFS2, PPP1R3C, HOMER1, MIB1, NDUFB2, FN1, G0S2, ARPC2, SNAPC5, FRZB, CFL2, RASSF3, AIMP2, C4orf54,
MDH2, LDHA, PABPC3, PPP1CC, NARS1, RPS29, TBCA, UBC, KANSL2, NDRG2, SMPX, PABPC4, RNF4, COL1A1, MAPKAPK3, SYNPO2L, LAP3, FABP3, TPM1, ACYP2, ADSS1, NAA50, DBI, MT-ATP6, SHISA2,
COX7A2, NCK2, ETFA, SNHG6, CYP27A1, PLPP7, AKR1C2, KIF1B, GAS2L2, ACTB, TUBA4A, CIPC, RPL11, S100A8, AK3, RRAGD, ANO5, TRDN, SUCLA2, CSRP3, COL3A1, RAB5IF, ECH1, ATP1A2, RNF11,
LINC01003, INTS8, DDX5, FABP7, S100A1, RPSA, DDIT4L, SMIM30, TMA7, OR2A7, NUDT19, CFAP73, LOC151121, RGPD8, DLD, LOC100288685, TNNI2, ASB16, TPSG1, MIR1244-3, RPS2, COX4I1, LUZP6, ENO3, PRKAR1A,
GPI, MT-CO3, TMSB10, UQCRQ, MT-ND6, ITGAE, S100A9, HSPB1, HSPB2, MIR22HG, EEF1A1, LRRFIP2, NANOS1, GAPDH, SCP2, PSAP, EID1, BMS1P2, FHL2, PEBP4, PHKB, RPS16, S100A4, CRAT, CCNG1,
CASQ1, MAP7D1, SYNC, RWDD4, EEF1A2, DYNLL1, GAPDHP62, NIPSNAP2, SERPINF1, RPL27A, CHCHD10, LOC220729, CAND2, COL1A2, BRMS1, HLA-A, LMO2, ACADVL, HBA1, HIBCH, ACTN3, HBB, TNNT3, MYL6, PGM1,
FTL, ADPRHL1, COQ8A, NDUFB9, MYF6, DLK1, TNNC2, SNURF, PYGM, PDLIM3, ASB2, OPHN1, CHCHD2, EEF1B2, ATP5F1B, NDUFS3, FHL1, PRDX5, BATF, RPL13AP6, MYH1, TMEM182, VDAC1, LOC653513, RPLP2,
MYOM2, CHTF8, RPS13, GMPR, HSPB8, NRAP, EPDR1, RBM3, CDK2AP1, F8A1, ATP5IF1, LOC100129361, SMTNL1, ACTC1, MYH2, HSPA2, MGST3, SVIL, RBM24, BIN1, MYBPC2, EEF1A1P9, NDUFC2, DPM1, ATP5MK,
PFKM, RPLP0, CALM1, ACOT2, CALML6, CHCHD3, FUT5, GRSF1, CAVIN4, COL4A1, ATP2A1, PPP1R3A, PDHX, QARS, MORF4L1, NDUFC1, SNHG16, RPL37A, CSDE1, RPS5, NMRK2, FAM161B, EEF1D, THBS4, CACNA1S,
SGCB, VIM, TIMM8B, RHOBTB1, ATP5ME, GRHPR, ELOC, NDUFAF1, CAMTA1, GAMT, APOBEC2, SAMD4A, SELENOW, PDHB, SGK1, IPO4, BCRP3, ATP5PB, ATP5MC3, TSPAN3, MRLN, RPS3, TPI1, ALDOA, CACNB1,
JUP, AGL, PITX2, RPS25, GBE1, MICU2, LINC01016, NGRN, UBE2E3, AK1, CD63, MYLK4, NSA2, PKM, MYH4, ALDH9A1, OAT, COX5B, TPM2, ACADM, MYL11, CALM2, SMTNL2, SERPINA5, RPS7,
LOC100506948, FAM111B, SCARNA17, GPD1, STRADB, COX8A

Down-regulated or lower (294):
ACSL1, ACTG1, ALPK2, AMPD1, ANKRD1, ANKRD2, ANKRD23, APOD, ARHGEF6, ARL5A, ARL6IP5, ATF4, ATP2A2, ATP5F1C, ATP5MG, ATP5PD, B2M, BANF1, BCL6, BHLHE40, BLVRB, BTBD1, BTG2, C12orf75, C19orf53,
CA3, CACNA2D1, CAPN3, CDKN1C, CEBPB, CEBPD, CERS2, CFAP70, CISD1, CKMT2, CMYA5, CORO6, COX6A2, COX6B1, COX7A1, CRYAB, CS, CWC15, CXCL14, CYB5R1, DCAF6, DCXR, DEK, DEXI, DGKD,
DHRS1, DHX32, DUSP1, DUSP26, DVL1, E2F4, EDF1, EEF1G, EIF1, EIF3CL, EIF3E, EIF4B, EMC3, ENDOG, FAM217B, FAM220A, FBP2, FTH1, FTH1P5, FXYD1, GABARAP, GANAB, GHR, GLRX5, GNAS,
GNG5, GNPAT, GOT1, GPD1L, GPX3, GRB10, GSTO1, GSTT1, H1-0, H19, H3-3B, HIGD2A, HMGN2, HSD17B4, HSP90AA1, HSP90AB1, HSPB6, HSPE1, IARS1, IDI2, IFITM2, IFITM3, IL17D, IMP3, IRF2BP2,
ISCA2, JPH1, KANSL1-AS1, KCNJ6, KLF10, KLHDC4, KLHDC8B, KLHL21, LDHB, LGALS3, LINC01214, LMOD2, LOC100505584, LOC100506395, LOC101927354, LOC101928896, LOC399491, LPL, LRRC2, LSM10, MAMSTR, MAT2A, MB, MDH1, MLIP,
MLYCD, MN1, MPC1, MRFAP1, MRPL24, MRPL34, MRPL36, MRPL48, MRPS24, MT-CO2, MT-ND2, MT-ND3, MT1E, MT1H, MT1HL1, MT1X, MT2A, MTHFD1, MTLN, MXI1, MYH6, MYH7, MYH9, MYL1, MYL12B,
MYL2, MYL3, MYLK2, MYO18A, MYOM1, MYOT, MYOZ1, MYOZ2, MYPN, NACA4P, NCOA4, NDUFA1, NDUFA3, NDUFA6, NDUFA8, NDUFB11, NDUFB5, NEK7, NEXN, NFE2L1, NME1-NME2, NPIPB5, NRDC, NXN, OPTN,
OSBPL9, PAIP2B, PAM, PCMTD1, PDK4, PDLIM1, PEBP1, PFKFB3, PFN2, PHPT1, PIGP, PKD1P1, PKIA, PLIN4, PLN, POLR2J, POLR2L, POPDC3, PPA1, PPDPFL, PPM1B, PPP1R16A, PPP1R27, PRDX1, PRDX6,
PTGES3, PTP4A3, PTPN3, PTPRO, PUDP, QPCTL, RAD23A, RAD51D, RARS1, RBFOX1, RETREG1, RILPL1, RNF115, RPL13, RPL14, RPL15, RPL17, RPL22, RPL23A, RPL24, RPL26, RPL29, RPL30, RPL31, RPL32,
RPL34, RPL35, RPL38, RPL39, RPL41, RPP14, RPS11, RPS15, RPS18, RPS23, RPS3A, RPS4X, RSPO3, RYR3, SATB1, SCHIP1, SDHA, SEC11A, SELENOP, SESN1, SIX1, SLC19A2, SLC38A1, SLN, SMCO1,
SMIM19, SMIM26, SNHG8, SNRPD2, SNX3, SOD1, SPARCL1, SPPL2A, SUMO2, SUMO4, SYNM, TCAP, TCEA3, TECRL, TIMMDC1, TMEM120A, TMOD4, TNNC1, TNNI1, TNNT1, TOB1, TPD52L1, TPT1, TRIM63, TSPAN8,
TXNDC5, TXNIP, UBA52, UBE2G1, UCP2, UQCRFS1, UQCRH, VDAC2, VDAC3, VHRT, VWA8, XIRP1, XIRP2, XPO4, YWHAG, ZFAND5, ZFP36, ZNF106, ZNF582

Gene set: Polycystic Ovary Syndrome C0032460 human GSE6798 sample 292
Study: GSE6798
